Organism: Homo sapiens
Source: Harmonizome dataset Carcinogenome Chemical Perturbation Carcinogenicity Signatures
Set type: small molecule perturbation
Association: gene-small molecule perturbation associations by differential expression of gene following small molecule perturbation
Measurement: gene expression by L1000 assay

Increased expression (36):
- MYLK (myosin light chain kinase)
- LCN2 (lipocalin 2)
- INPP4B (inositol polyphosphate-4-phosphatase type II B)
- GPER1 (G protein-coupled estrogen receptor 1)
- NFATC4 (nuclear factor of activated T cells 4)
- CIAO3 (cytosolic iron-sulfur assembly component 3)
- GSTZ1 (glutathione S-transferase zeta 1)
- CCNH (cyclin H)
- ATP11B (ATPase phospholipid transporting 11B (putative))
- CHMP6 (charged multivesicular body protein 6)
- NUP133 (nucleoporin 133)
- PRR15L (proline rich 15 like)
- CXCR4 (C-X-C motif chemokine receptor 4)
- ST3GAL5 (ST3 beta-galactoside alpha-2,3-sialyltransferase 5)
- ABCC5 (ATP binding cassette subfamily C member 5)
- LYN (LYN proto-oncogene, Src family tyrosine kinase)
- STIMATE (STIM activating enhancer)
- E2F2 (E2F transcription factor 2)
- LOC122526780 (uncharacterized LOC122526780)
- EZH2 (enhancer of zeste 2 polycomb repressive complex 2 subunit)
- MAST2 (microtubule associated serine/threonine kinase 2)
- FZD1 (frizzled class receptor 1)
- DYRK3 (dual specificity tyrosine phosphorylation regulated kinase 3)
- EGF (epidermal growth factor)
- CYCS (cytochrome c, somatic)
- PSMB8 (proteasome 20S subunit beta 8)
- DDX42 (DEAD-box helicase 42)
- TNIP1 (TNFAIP3 interacting protein 1)
- SFTPB (surfactant protein B)
- CDPF1 (cysteine rich DPF motif domain containing 1)
- PPARG (peroxisome proliferator activated receptor gamma)
- COPS7A (COP9 signalosome subunit 7A)
- NUDT9 (nudix hydrolase 9)
- SUV39H1 (SUV39H1 histone lysine methyltransferase)
- TREM1 (triggering receptor expressed on myeloid cells 1)
- SERPINA5 (serpin family A member 5)

Decreased expression (34):
CCNB2, HACD3, FAIM, DNM1L, NUP85, IARS2, RFC2, CNDP2, TRIB3, MAP4K4, HERPUD1, RPS4Y1, MAPK13, TLR4, SLC7A5, PCNA, DCK, DDX3Y, GNAS, ITGB1BP1, SAP30BP, KCTD2, EIF5, FBXL12, TM9SF2,
TES, RBM34, NRIP1, RPS5, MRPL58, MRPS7, ATP6V1D, ATP6V0B, TXNDC9

Set: CRCGN010_HEPG2_24H:O15
fd & c yellow no. 6 10.05 um perturbation at 24 h in HEPG2 (Carcinogenome)
